Gene set: GSE149075_2_v_11_foxa2_mouse
Species: Mus musculus (genes given as human orthologs)
Database: Harmonizome dataset RummaGEO Gene Perturbation Signatures
Description: rna seq wt veh liver age 8 12 weeks vs rna seq foxa2 ko veh liver age 8 12 weeks (RummaGEO, )
Study: GSE149075
Link: https://rummageo.com/term-search?q=GSE149075
Set type: gene perturbation
Association: gene-gene perturbation associations by differential expression of genes across RNA-seq samples from NCBI GEO
Measurement: gene expression by RNA-seq

Increased expression (10):
- PAX8 (paired box 8)
- SLC16A7 (solute carrier family 16 member 7)
- CELF3 (CUGBP Elav-like family member 3)
- PORCN (porcupine O-acyltransferase)
- SYDE2 (synapse defective Rho GTPase homolog 2)
- ISM2 (isthmin 2)
- NRP2 (neuropilin 2)
- GM2A (ganglioside GM2 activator)
- TEX54 (testis expressed 54)
- PCDH11X (protocadherin 11 X-linked)

Decreased expression (14):
H1-6, PGLS, MME, DPY19L3, KCNK10, CHIC1, C6, HCRTR2, CLDN2, ALAS2, CAPN8, FOXA2, GNAT2, ADRB3
